# Transiently Al Reports 2018 GSE120702 1

Organism: Homo sapiens
Source: Enrichr library RNAseq Automatic GEO Signatures Human
Set type: genes differentially expressed between conditions of a GEO RNA-seq study

Up-regulated or higher (250):
ABCC10 ABCC6 AC018638.1 AC026150.6 AC068279.3 AC138969.4 ACADVL ACE ACP5 ACTL10 ADAP1 ADGRE2 AGAP6 AL034550.1 ALS2CL ANKLE1 ANKRD30BL ANKRD61 ANPEP ARHGAP11B ARHGEF4 ASGR1 ASMTL ATP1B2 ATP2A3
B4GALNT1 B4GALNT3 BAIAP2L2 BLK BMP1 BTNL9 C17orf107 CAPN5 CARNS1 CATSPERQ CBARP CBFA2T3 CBY3 CC2D1B CCS CD37 CD6 CEL CELP CES3 CHAD CIMIP2A CLDN5 CLEC18B COL7A1
CORO6 CPAMD8 CPZ CROCCP2 CRX CRY2 CSPG4 CTAGE7P CTC-398G3.2 CTD-3138B18.4 CUL9 CYP2D6 DDIT4 DDN DHRS11 DLG4 DNM1P46 DNM1P51 DRC4 EEF1A1P25 EIF3CL ENDOV ENPP7P4 EP400P1 EPHB6
EPN3 FBLN5 FCHSD1 FMNL1 FURIN FXYD7 GPR157 GPT GRID2IP GSDMB HCN3 HDAC10 HDAC7 HELZ2 HNRNPRP1 HOXB8 HSPG2 ICAM5 IFFO2 INSM1 IRF9 ISM2 ITGA3 ITGB4 JPH4
KCNQ1 KCNQ4 KIF12 KIF17 KIF18B KRT17P7 L3MBTL1 LIMS3 LMTK1 LRP1 LRRC71 LRSAM1 LTBP2 MAP3K6 MAST3 MATCAP1 MEGF6 MGAT5B MICALL2 MKRN2OS MLXIPL MST1R MUC4 MVP MYO1F
MYRF NAPSB NAT9 NDOR1 NFATC1 NIBAN3 NLRP6 NPEPL1 NRBP2 NRSN1 NTNG2 NUMBL OSBPL5 OTOG OTX1 OXCT2P1 PACS1 PAK6 PDZD7 PGC PHOSPHO1 PHRF1 PHYKPL PILRB PLD2
PLK5 PLLP PNMA8B POLR2J2 PPEF2 PPL PRAG1 PRAM1 PREX1 PRR29 PRRT1 PRSS53 PTPRVP RASAL1 RASD2 RASGRP4 RGMA RHBDF1 RIN3 RP11-111M22.2 RP11-12A20.4 RP11-345P4.6 RP11-45M22.4 RP11-460N20.7 RP11-514P8.6
RP11-551L14.8 RP11-552F3.12 RP11-686G8.1 RP11-974F13.5 RP4-800G7.2 RRP7BP RSKR RYR1 SACK1G SBK1 SDK2 SEC31B SEMA3F SEMA4C SEMA6C SEPTIN1 SLC25A35 SLC26A1 SLC26A10P SLC26A6 SLC27A1 SLC27A3 SLC45A4 SLC52A1 SMIM5
SMTN SOX8 SPTBN5 STAG3L1 STAG3L3 STAG3L5P STKLD1 STX1B SYT7 TACC2 TBC1D10C TBC1D29P TBX2 TBXA2R TEN1-CDK3 TFAP4 TFR2 TMEM184A TMEM240 TMEM25 TMEM63C TMPRSS9 TNFRSF13C TOP3B TPPP
TRIM17 TRIM73 TROAP TTLL3 TYMP USH1G USP43 VCX3A VMAC WASH5P WDR97 WFIKKN2 WHRN WNT2B WNT3 YJEFN3 ZFR2 ZFYVE21 ZIC3 ZMYND10 ZNF70 ZNF767P ZNF785 ZNF786 ZSWIM4

Down-regulated or lower (250):
CLTC CHEK1 BRCA1 SF3A3 CYCS DCAF13 MOB4 NOVA1 ABCE1 EIF1B NOL11 ADI1 MRPS10 HIGD1A GDPD1 DDX18 UBE2G2 IPO5 EXO1 C1GALT1 CNOT7 MCU FMO4 DPH3 CERT1
GARS1 SETD3 KIF3B DSTN DHX15 SVBP SRSF6 ASCC3 RRAGD GPRASP3 UBA2 ASNSD1 NAMPT CMC2 PTPN12 INIP CHRNA5 RAB29 MSH2 MBD2 HDAC2 UBE2B CENPS THUMPD3 UQCRFS1
SNRNP27 YWHAQ CENPN ZNRF2 RFC3 SFR1 C12orf71 CNIH1 ZNF16 TUBGCP4 TOPORS FAM120B PPP4R1 RP11-572P18.1 ORC3 BCAS2 TIMM21 GTF2I RP11-382A20.3 QDPR BORCS7 OSBPL6 CENPU RPL7L1 REPS1
TMEM168 SLC25A32 NUCB2 SUGT1 SLC35A5 IFNAR1 TARS1 UBE3D NQO1 CSE1L NCOA1 TTC27 DIPK2A RPL14P1 NGLY1 GOLGA5 DNAJC25-GNG10 BET1 GPR160 PTGES3 SUCLA2 PNMA8A RAMAC NR3C2 FBXO25
WDR82 RP11-654E17.2 ECPAS ATP6V1A MPDU1 HSCB PPP3R1 HUS1 PCMT1 VAPB SKA1 CUL3 HERC6 IFT25 DEGS1 ZNF502 SH3GLB1 ZNF582 TMEM70 FPGT CAMLG P4HA1 GGPS1 HSPA8 NBN
PTS RAC1 MTND1P23 MRPL3 MTND2P28 RNF139 MTRNR2L6 ASF1A GPN3 SLC30A5 RPP40 THOC7 ENOPH1 RP5-1052I5.2 RALB RNF41 MLF1 CCNI DNTTIP2 PAIP2 GATAD1 RAB6A PLS1 LTA4H YWHAB
CALM2 USP14 COA7 CCNC LMO4 MARCHF6 CHURC1 CAAP1 TMBIM4 CCT8 STRAP ZCRB1 SEC11C PDCD10 LMBR1 PPT1 SPIN3 GPN1 TMEM59 VDAC3 SCG3 PRXL2C COA8 MORN2 AC005281.1
ARMCX2 RBM3 SCCPDH RAP1A NFXL1 TTK MTHFS TBC1D19 ULBP1 TAF9 MCUR1 VBP1 SNAP23 TBC1D15 SNX3 MTIF3 PRKAB2 SLC25A24 DNM1L FANCB FUNDC1 METTL9 DUS4L RNF141 RHOT1
NPEPPS NSF CLDN1 ACTL6A SNX25 SMAP1 CWC15 URI1 HINT3 CEPT1 HFM1 SRSF10 CHCHD3 ATG3 ZNF559 CEP20 AC000367.1 MMGT1 RAD18 TSG101 C5orf15 C18orf32 COPS4 C1orf21 EIF2A
MED6 TCEA1 GOLT1B SRP9 ITGB3BP CRBN COQ10B PRDX3 TSN AK6 RNASEH2B POGLUT2 MEAF6 ICE2 PIGK RTN4 QRSL1 MEMO1 YES1 OSTC ZNF160 MLLT3 TIPRL ZFAND1 MTIF2

Study: GSE120702
